Organism: Homo sapiens
Source: Enrichr library LINCS L1000 CRISPR KO Consensus Sigs
Set type: genes differentially expressed after knockdown, knockout, mutation or overexpression of the named gene
Resource: https://maayanlab.cloud/sigcom-lincs/#/Download

Up-regulated or higher (247):
ACKR3, ACSL1, ADCY1, ADGRL4, ADH5, ADO, AGT, AIM2, AKAP7, ALPG, ANPEP, ANXA10, ANXA5, AOC1, ARMCX1, ARMCX6, ASMTL, ASPN, ASRGL1, AZGP1, BCL11B, BIRC5, BST2, C3, CA12,
CALB2, CANT1, CBR3, CBX1, CCNA2, CCNB1, CCNC, CCR7, CD2, CD38, CD74, CDK1, CELSR2, CEP55, CERK, CHI3L1, CNN2, COPZ2, CRYZ, CTSZ, CXCL14, CXCL9, CYB561, DCHS1, DDIT4,
DDX60, DEFB4A, DEPP1, DLGAP5, DUOX2, DYRK3, EEF1A2, EFEMP1, ENPP2, EREG, ERP29, ESR1, FABP4, FABP5, FBLN1, FGA, FHL1, FLT1, FSD1, FSTL1, FZD5, GALNT12, GALNT7, GATA3, GNG11,
GOLM1, GRB14, HAT1, HCLS1, HERC5, HERC6, HILPDA, HLA-B, HLTF, HMG20B, HMGB2, HNMT, HNRNPH2, HOMER2, HOXA5, HSD17B6, ID1, IFI16, IFI44, IFI44L, IFI6, IFIH1, IFIT1, IFIT3, IFIT5,
IGSF1, IL7R, IMPA1, IRF7, IRF9, ISG15, ISL1, ITGAE, KCNN2, KIF20A, KLHL9, LAPTM5, LARP7, LMNB1, LPL, LRRN3, LTF, LUM, LY6D, LYN, MAD2L1, MAOA, MCM5, MCM6, MCUB,
MDFIC, METTL18, MLPH, MMD, MME, MOCOS, MRPS33, MX1, MX2, MYB, MYBPC1, NAE1, NAT1, NCAPD3, NCAPG2, NEK2, NES, NMB, NNMT, NOP53, NPRL2, NPY1R, NTRK2, NTS, NUDT11,
NUP50, NUSAP1, NXT2, OAS2, ORM1, PAK1IP1, PAMR1, PCCB, PCLAF, PCNA, PCTP, PDZK1, PECR, PHYH, PIR, PKIA, PLAAT3, PLAC8, PLIN1, POLE2, POSTN, PPP1R1A, PRKAR2B, PSIP1, PSMA2,
PSMB9, PSME1, PSRC1, PTPRN2, PTTG1, PWP1, RASGRP1, RBBP8, RESF1, RFC4, RGS10, RIDA, RIMS3, RLN1, RRM2, RSAD2, RTP4, S1PR1, SALL2, SCD, SCD5, SCN3A, SEMA3G, SEPHS1, SERPINB4,
SERPINF1, SHOX2, SLA, SLC30A5, SLC39A6, SLC4A4, SMYD3, SORD, SP3, SPDEF, SPRR3, SRGN, SRSF6, SSBP1, STAT1, STC2, STEAP1, STMN1, TBC1D31, TBC1D9, TDRD7, TEK, TF, TFDP1, TFF1,
TFF3, THBS2, TIMELESS, TLK2, TMEM14A, TMSB15A, TNFAIP8, TRIM22, TRIM37, TRPM4, TXNDC9, TYMS, UBE2L6, VAV3, VBP1, VNN1, ZBTB18, ZFP36L2, ZNF281, ZNF45, ZNF532, ZWINT

Down-regulated or lower (247):
ABHD4, ABHD6, ADGRE5, ADGRF5, ADGRG2, ADRB2, ALOX5, AMIGO2, ANXA3, AOPEP, AQP3, ARHGAP29, ARHGEF40, ARRB2, ASS1, ATP6V0C, AUP1, B4GALT5, BTBD3, BTG3, C5AR1, CALML5, CALR, CAPN6, CAPNS1,
CCDC92, CCND1, CCND2, CD44, CD55, CD59, CD79A, CD99, CDIPT, CDR2, CEACAM6, CEBPB, CHODL, CHPT1, CIAPIN1, CKB, CLIC5, CNTN1, COL2A1, COL7A1, COL9A3, COMT, CPVL, CRIP1, CRISP3,
CSAD, CSF3R, CTNNAL1, CXCL1, CYB5R1, CYP4B1, CYTL1, DDA1, DDRGK1, DENND4C, DHRS2, DIAPH1, DKK1, DKK3, DLK1, DSP, DUSP2, DUSP4, EDNRA, EHF, EIF5A, ELANE, EPCAM, EPHA2, EPN2,
ERF, ETS2, EXPH5, FAM110B, FBN2, FBXO21, FCN1, FGFR1, FHL2, FLRT2, FLRT3, FOSL2, GALE, GAS6, GATA6, GNAS, GPM6A, HACD3, HERPUD1, HES1, HLA-DQA1, HLA-DQB1, HMGCS1, HPCAL1, HSPB1,
HYOU1, IGF2BP2, IGFBP2, IL18, INAVA, INPP5A, IRS2, ITGA3, ITM2A, ITM2B, ITPR2, JUN, JUP, KAZN, KCNK3, KCNN4, KLF6, KLHL21, KLK5, KRT18, KRT7, KRT8, LGALS3, LPIN1, LYPD1,
MAGEA12, MAGEA3, MAGEA6, MAMLD1, MAVS, MBNL2, MCOLN1, MEIS1, MGLL, MIA, MSLN, NEFM, NPIPB3, NPTN, NR0B1, NR4A2, NSG1, NUPR1, ODAM, OGDH, OPN3, OSBPL10, PCSK1, PDE2A, PDGFA,
PDLIM2, PDZD2, PEG10, PEG3, PELI1, PERP, PHLDA1, PIEZO1, PIN1, PIP5K1B, PKP2, PLAAT1, PLAGL1, PLAU, PMAIP1, PON3, PPP1R15A, PRKACB, PROM1, PRTN3, PTH2R, PXDC1, QPRT, RAB11FIP1, RAB5B,
REEP1, REXO2, RGCC, RGS2, RHOB, RHOBTB3, RNASE1, RNF167, RRAD, RRAGA, RRAGD, RRBP1, RUFY2, S100A10, S100P, SAP30, SCAF4, SCGB1A1, SCML1, SECISBP2L, SELENOP, SERINC5, SERPINA5, SFTPA2, SFTPB,
SFTPC, SFTPD, SGCE, SIK1, SLC12A2, SLC24A3, SLC27A3, SLC31A2, SLC38A1, SLC39A8, SLPI, SNAP25, SOX9, SPON1, SPR, ST6GALNAC5, STK10, SYBU, TENT5A, TGFB1I1, TGFBI, TLE5, TLR4, TM4SF1, TNFRSF21,
TNIP1, TPPP3, TRAM1, TREM1, TSC22D1, TSC22D2, TSPAN8, TUBA4A, TXNIP, VAT1, VCL, VPS37B, WLS, WT1, YAP1, YIF1A, ZBED2, ZBTB20, ZNF165, ZNF395, ZNF91, ZSCAN18

Gene list: CSNK2A1
